nitrofurantoin-2303
Homo sapiens, Harmonizome dataset CMAP Signatures of Differentially Expressed Genes for Small Molecules

Set type: small molecule perturbation
Association: gene-small molecule associations by differential expression of gene following small molecule perturbation
Measurement: gene expression by microarray

Increased expression (100):
ACTA2, AHNAK2, AKAP6, AP2S1, APC, ATAD5, ATP10A, BAZ2A, BEX1, BORCS6, BTF3P11, CACNA2D1, CAV2, CAV3, CAVIN1, CD248, CD58, CD82, CD86, CDC25A, CDK6, CEP41, CFLAR, CHAC1, CKMT2,
COL1A1, CR1, DGAT1, DLGAP4, DOK4, EFNB3, ESR1, EYA4, FHL1, GSTT4, GYG2, H6PD, HS3ST3A1, HSD17B14, ICA1, IFI35, IL23A, ITGAL, KIT, KLRD1, KREMEN2, LAMP1, MAFF, MAPT, MEF2D,
MIER2, MLXIP, MYL4, NAA80, NCAN, NOX5, NPR3, NR4A1, NR6A1, NRF1, NTRK1, NXPE3, OXCT2, PAPPA2, PARVA, PCLO, POLM, POMT2, PPIL2, PRAME, PRSS3, PTHLH, RAB11B, RAB3IL1, RAD54L2,
RB1, RBFA, RPS3A, RUNX1, S100A2, SBNO2, SFI1, SLC45A2, SLC52A1, SLC66A1, SLC7A4, SNCG, SPAM1, STAC, THBD, TIMP3, TMEM212, TPM2, TRIM29, UPK1B, VPS13B, WNT1, XYLT1, ZFP64, ZNF589

Decreased expression (97):
- ABHD17B (abhydrolase domain containing 17B, depalmitoylase)
- ADM (adrenomedullin)
- ALPK1 (alpha kinase 1)
- B3GNT4 (UDP-GlcNAc:betaGal beta-1,3-N-acetylglucosaminyltransferase 4)
- BCL11B (BCL11 transcription factor B)
- C11orf68 (chromosome 11 open reading frame 68)
- C1orf105 (chromosome 1 open reading frame 105)
- C5AR2 (complement C5a receptor 2)
- CALCOCO1 (calcium binding and coiled-coil domain 1)
- CAPN15 (calpain 15)
- CBX8 (chromobox 8)
- CCDC186 (coiled-coil domain containing 186)
- CDK3 (cyclin dependent kinase 3)
- CENPC (centromere protein C)
- CHKB (choline kinase beta)
- CIDEC (cell death inducing DFFA like effector c)
- CLCN6 (Cl-/H+ antiporter 6)
- CLDN15 (claudin 15)
- CPPED1 (calcineurin like phosphoesterase domain containing 1)
- CUL9 (cullin 9)
- DEFA4 (defensin alpha 4)
- DOCK4 (dedicator of cytokinesis 4)
- DOK2 (docking protein 2)
- DPY19L1P1 (DPY19L1 pseudogene 1)
- EHMT1 (euchromatic histone lysine methyltransferase 1)
- ERCC4 (ERCC excision repair 4, endonuclease catalytic subunit)
- ERMAP (erythroblast membrane associated protein (Scianna blood group))
- ERN2 (endoplasmic reticulum to nucleus signaling 2)
- EXD3 (exonuclease 3'-5' domain containing 3)
- FAAP100 (FA core complex associated protein 100)
- FAM131A (family with sequence similarity 131 member A)
- FKBP14 (FKBP prolyl isomerase 14)
- FOXC1 (forkhead box C1)
- FPGS (folylpolyglutamate synthase)
- GATC (glutamyl-tRNA amidotransferase subunit C)
- GINS4 (GINS complex subunit 4)
- GLS2 (glutaminase 2)
- GPRIN2 (G protein regulated inducer of neurite outgrowth 2)
- GRB7 (growth factor receptor bound protein 7)
- GSTM5 (glutathione S-transferase mu 5)
- GUSBP3 (GUSB pseudogene 3)
- H1-4 (H1.4 linker histone, cluster member)
- H2BC11 (H2B clustered histone 11)
- HPS6 (HPS6 biogenesis of lysosomal organelles complex 2 subunit 3)
- HYI (hydroxypyruvate isomerase (putative))
- IFT70A (intraflagellar transport 70A)
- IPO8 (importin 8)
- IRF2BP1 (interferon regulatory factor 2 binding protein 1)
- KCNK5 (potassium two pore domain channel subfamily K member 5)
- KIF13A (kinesin family member 13A)
- KIFC1 (kinesin family member C1)
- KLHL25 (kelch like family member 25)
- LHX1 (LIM homeobox 1)
- LIN7B (lin-7 cell polarity scaffold B)
- MEFV (MEFV innate immunity regulator, pyrin)
- MNX1 (motor neuron and pancreas homeobox 1)
- NHEJ1 (non-homologous end joining factor 1)
- NMU (neuromedin U)
- OPA3 (outer mitochondrial membrane lipid metabolism regulator OPA3)
- OSMR (oncostatin M receptor)
- PAIP2B (poly(A) binding protein interacting protein 2B)
- PIM2 (Pim-2 proto-oncogene, serine/threonine kinase)
- PLEKHO2 (pleckstrin homology domain containing O2)
- PMP22 (peripheral myelin protein 22)
- PRKACG (protein kinase cAMP-activated catalytic subunit gamma)
- PRRG4 (proline rich and Gla domain 4)
- PTDSS2 (phosphatidylserine synthase 2)
- PTPRS (protein tyrosine phosphatase receptor type S)
- RLN1 (relaxin 1)
- RNF122 (ring finger protein 122)
- RPAP1 (RNA polymerase II associated protein 1)
- RPL23AP32 (ribosomal protein L23a pseudogene 32)
- SAYSD1 (SAYSVFN motif domain containing 1)
- SIGLEC15 (sialic acid binding Ig like lectin 15)
- SLC25A23 (solute carrier family 25 member 23)
- SLC8B1 (solute carrier family 8 member B1)
- SMTN (smoothelin)
- SNHG20 (small nucleolar RNA host gene 20)
- SPINK5 (serine peptidase inhibitor Kazal type 5)
- STAB2 (stabilin 2)
- STEEP1 (STING1 ER exit protein 1)
- TAB1 (TGF-beta activated kinase 1 (MAP3K7) binding protein 1)
- TBKBP1 (TBK1 binding protein 1)
- TET3 (tet methylcytosine dioxygenase 3)
- TFAP4 (transcription factor AP-4)
- TNFRSF11A (TNF receptor superfamily member 11a)
- TRAPPC14 (trafficking protein particle complex subunit 14)
- TRPV1 (transient receptor potential cation channel subfamily V member 1)
- VASH2 (vasohibin 2)
- WDR76 (WD repeat domain 76)
- XK (X-linked Kx blood group antigen, Kell and VPS13A binding protein)
- XRCC2 (X-ray repair cross complementing 2)
- ZC3H12A (zinc finger CCCH-type containing 12A)
- ZNF480 (zinc finger protein 480)
- ZNF652 (zinc finger protein 652)
- ZNF696 (zinc finger protein 696)
- ZNF770 (zinc finger protein 770)
